# GSE40439 Wt-Vs-Ctrl Mm Chip Muscle

Organism: Homo sapiens
Source: Enrichr library Diabetes Perturbations GEO 2022
Set type: genes differentially expressed in disease samples or models against controls
Resource: https://appyters.maayanlab.cloud/#/Gene_Expression_T2D_Signatures

Up-regulated or higher (171):
ABT1, ACAD8, ACOT13, ACP1, AIFM1, ALB, ALYREF, AP4S1, APOL6, ARL6IP5, BEX1, BLOC1S4, BRK1, BUD31, C1QL2, CACNB2, CCDC137, CCDC180, CCDC91, CCT5, CDK1, CDKN2AIP, CEBPZOS, CETN2, CFAP45,
CFAP77, CHMP5, CHST8, CIART, CLEC2D, CMC1, CNOT8, CNPY2, COA6, COX7A2, DBI, DCUN1D5, DLX5, DUT, DYNLL2, ECHS1, EEF1AKMT1, EIF3M, ELAVL3, EMC6, EPHX2, FGA, GADD45G, GALK2, GCDH,
GCSH, GNG11, GNG5, GOLGA7, HAX1, HINT1, HINT2, HNRNPR, HOXB9, IL31, IMP3, INO80, ITM2A, KCNJ2, KCNK18, KGD4, KRT34, LARP4, LDHB, LHFPL5, LIAS, LIPT2, LLPH, LTA4H, LURAP1L,
MKLN1, MRFAP1, MRPL15, MRPL41, MRPL47, MRPS27, MRPS33, MRPS5, MRPS6, MSS51, MT-ND3, MTERF2, MYBPHL, MYH6, MZT1, NDUFA1, NDUFAF1, NDUFB6, NECAB2, NGRN, NIFK, NKX1-1, NME1, NNT, NOL4,
NUDT19, OSGEP, OXNAD1, PAIP1, PDHB, PLG, PLPP1, POLR2G, PPIA, PPP2R3C, PRDX1, PRDX3, PRPF19, PSMA2, PSMC2, PSMD6, PTGES3, PTPN2, PTTG1, RAB22A, RBX1, RCHY1, RGS10, RHOB, RIOK2,
RPL26, RPS7, RRAGC, RRAS2, RSL24D1, RTP4, S100A10, SAE1, SCCPDH, SCO2, SDHAF4, SEC22A, SF3B6, SH3BGR, SMIM23, SMNDC1, SMU1, SNX6, SOX11, SPCS3, SPSB3, SSU72, STOML2, TAT, TBPL1,
TCEAL1, TCEAL6, TCEAL8, TDP2, TM2D1, TMEM242, TMSB4X, TNNT1, TOP2A, TRDN, TSPAN12, TXNDC9, UBE2A, UBE2N, UBLCP1, UBR7, UFC1, UNC13A, ZAR1, ZMAT2, ZRANB2

Study: GSE40439
